# Requirements Luminal Apca Adca GSE99233 1

Organism: Mus musculus
Source: Enrichr library RNAseq Automatic GEO Signatures Mouse
Set type: genes differentially expressed between conditions of a GEO RNA-seq study

Up-regulated or higher (250):
Cars1, Ms4a8a, Samd8, Tfcp2l1, Zfp36, Tmem106b, Hax1, Mid1ip1, Klf5, Slc7a1, Slc7a3, Eif4ebp1, Tesk2, Rars1, Cldn1, Bicdl2, Kifc2, Chac1, Dhrs7, Rnf186, Cpox, Wasl, Tmprss2, Aldh1a7, Acot2, Snx1,
Glce, Sprr2d, Slc26a11, Gpr137b, Cyp2b10, Scgb2b17, Srxn1, Atg4a, Trib3, Dtna, Gsta5, Clec2d, Sprr2e, Pde4dip, Slc6a9, Mthfd2, Zbtb16, Pdlim2, Mt2, Grb10, Golga4, Sh3tc2, Cebpa, Krt80, Ca5b,
Gml2, Fnip2, Psat1, Stxbp5, Fgf21, Ak3, Eprs1, Rassf4, Lmbrd1, Suox, Klf9, Trpc2, Nupr1, Cipc, Tsc22d3, Tiparp, Sars1, Itpkc, Entpd5, Ar, Ifi209, Cobll1, Cebpb, Ccng2, Syt14,
Slc35e4, Pip, Aldh6a1, Sval2, Mapre3, Gm5884, Eps8l2, Ampd3, Ifrd1, Aldh18a1, Chrd, Ehf, Tmprss4, Nudt22, Naip1, Slc3a2, Foxo6, Acot1, Ypel3, Klhl29, Pxk, H60c, Rgs2, Plekhh1, Sult5a1,
Psph, Atp6v0b, Clk4, Vegfa, Hmox1, Nampt, Slurp1, Slc10a6, Gm10045, Sdcbp2, Rasd1, Rabac1, Gtpbp2, Camk2d, Clk1, Fut1, Gna13, Scgb2b15, Kdm6b, Slc7a11, C9orf72, Plcd3, Cystm1, Slc25a37, Erbb3,
Serpinb9, Osbpl2, Fkbp5, Pdk4, Cidea, Ero1a, Zfand2a, Arl4d, Gm12693, Hspa4l, Arhgap44, Fam3b, Casz1, Tmod1, Ddit3, Tprn, Stx3, Mindy3, Tmprss13, Ceacam1, Rnf223, Mtm1, Gucy2g, Card14, Adrb2,
Cpeb2, Slc38a9, Ctdsp2-ps, Mei4, Aldh1l2, Iars1, Rab17, Ndrg1, Calcb, Tcp11l2, Desi2, Kdm7a, Lrrc26, Preb, Pfkfb2, Artn, Slc48a1, Asns, Nars1, Fbxl5, Lars1, Otud1, Adm2, Nrg2, Cth,
Pllp, Lypd6b, B3galnt2, Tent5c, Mthfr, Atp6v1b2, Ttc22, Aldh1a1, Tom1, Max, Mars1, Spns2, Jdp2, Mthfd1l, Otub2, Hmgcs2, Best2, Gpt2, Vdr, Atf4, Cebpg, Usp53, Adamtsl5, Vps26a, Loxl4,
Ppp1r15a, Vav2, Gm15772, Atp1b1, Arl5b, Irx1, Abca12, Adgrg2, Nfil3, Atf5, Perm1, Als2cl, Slc25a48, Yars1, Ptger3, Clic5, Sat1, Vps37b, Slc1a4, Abcb5, Zfp740, Dedd2, Spink5, Pck2, Kcnj15,
Plin3, Xpot, Arfgap3, Cln8, Cbr2, Psg27, Sned1, Clpx, Ghitm, Vldlr, Mfsd11, Stard8, Btg4, Rsrp1, Ciart, Tmie, Cyb5r2, Gda, Sec14l4, Lipe, Phf10, Cdk2ap2, S100a9, Them6

Down-regulated or lower (249):
9530068E07Rik, Adamts7, Adcy7, Adgrl3, Ak1, Alcam, Alox12, Anapc4, Ano3, Antxr1, Apcdd1, Aplp2, Arhgap24, Arhgdib, Arhgef19, Arhgef3, Arhgef40, Arl4c, Arxes2, Asap1, Atad5, B4galt2, Bcam, Bhlhb9, Birc5,
Brca1, Brip1, Bzw2, Calhm5, Camk4, Casp6, Ccdc34, Ccnjl, Cd276, Cdc6, Cdh24, Cdhr1, Cdkn3, Celsr2, Cep250, Chst12, Chsy1, Clip2, Clspn, Col12a1, Col16a1, Cotl1, Cpne4, Csrp1, Ctla2a,
Ctnnd1, Cxcl15, Cyp1b1, Dact2, Dbn1, Dcaf12l1, Dck, Ddah2, Ddit4l, Ddx11, Dhcr7, Dkk3, Dmrtb1, Dnajc10, Dock8, Dpysl3, Dsel, Dtl, Dusp6, Edil3, Eme1, Eml4, Ephb2, Etv4, Evl,
Exo1, Ext1, Extl3, F2r, Fads2, Fah, Fam171a1, Fam3c, Farp1, Fblim1, Fbln1, Fbln5, Fbxo40, Fermt1, Fgd1, Fhod3, Fignl1, Fscn1, Galnt4, Gapdhrt2, Rgs16, Gjb3, Gm14434, Gm20784, Gm21378,
Gm6741, Gm7334, Gpc1, Gprc5c, Haspin, Hjurp, Hmgb2, Hmgb3, Hmgn2, Hmgn2-ps1, Hpf1, Hs6st2, Hspg2, Htr5b, Id1, Igfbp3, Igsf3, Insyn1, Ipo9, Isoc1, Itih2, Itpkb, Jph1, Jpt1, Kalrn,
Kif14, Kif18b, Kif20b, Kif24, Kif26b, Kirrel1, Klhl1, Klhl23, Lamb1, Large2, Lbh, Ldhb, Ldlrad4, Lfng, Lmnb1, Loxl2, Lrrc8d, Lxn, Map1b, Marcksl1, Mcm10, Mtcl2, Mybl2, Myh10, Myh15,
Myl12b, Nacc2, Ncam1, Ncapg2, Ncs1, Nkain1, Npnt, Npr3, Nr2f1, Nrp1, Nuf2, Nup85, Odaph, Olfml2b, Id3, P4ha3, Pakap, Palmd, Pam, Parp1, Pcsk6, Phldb1, Pidd1, Pigt, Pik3r3,
Pimreg, Pkia, Plau, Plekhh2, Pls3, Pmepa1, Ppp2r2b, Prag1, Prdx4, Prickle1, Prr11, Ptgfrn, Rap2b, Rbm12, Rcbtb2, Rfc5, Rgs4, Rgs5, Rhobtb3, Rims2, Robo1, Rtel1, Sall2, Scube3, Sdc3,
Selenoh, Selenon, Sema3e, Septin6, Sertad4, Sgo2a, Sh3bgrl, Sh3glb2, Shisa4, Slc12a7, Slc27a3, Slc39a10, Slc8a1, Smad7, Smim10l2a, Smim22, Smo, Smtn, Sox11, Spag5, Spata13, Spcs3, St3gal5, Stk26, Stxbp6,
Svop, Tbc1d16, Tead2, Tgfb3, Thbs1, Tm4sf1, Tmem44, Tmtc4, Tnc, Top2a, Tpst1, Traip, Tspan7, Ttyh3, Tubb5, Twsg1, Vim, Vwa7, Wdhd1, Wdr6, Zc3hav1l, Zfp101, Zfp462, Zfp781b

Study: GSE99233
